Organism: Homo sapiens
Source: Harmonizome dataset LINCS L1000 CMAP Chemical Perturbation Consensus Signatures
Set type: small molecule perturbation
Association: gene-small molecule associations by differential expression of gene following small molecule perturbation
Measurement: gene expression by L1000 assay

Increased expression (280):
MEST, SERPINB2, IFITM3, TES, TBCB, CAMTA1, MYO15A, GNAO1, ZGPAT, NDRG4, VSNL1, E2F4, MUC6, SFI1, CBLC, LPP, DOHH, GH1, ZNF146, NR1H2, PLEKHO1, CSH1, AARSD1, POLR2E, SUSD4,
CDK14, DKK3, PARL, EPHB3, SLC8A2, ATP8A2, TAAR2, GLI3, PRUNE2, SNX10, SCARB1, YWHAE, P2RX7, MAPK11, ADAM30, ARMC6, ZNF35, DOK2, PVR, CYBC1, SARS2, NUDT15, FOXH1, WDR70, CNTNAP1,
CYP2C18, AVPR1B, TNNT1, HSPBP1, ZBTB48, CACNB2, TMEM35A, PRL, ATP2B2, CERS6, FXYD2, DDX47, SLC17A6, ZSCAN31, RANGAP1, SMTN, TRPV6, PPP6R2, SYNGR1, SERPINB9, FDXR, NUFIP1, SULT4A1, MT1E, ORAI2,
GALNT8, HPX, CYTH4, GFOD2, TFR2, TAAR3P, CHRD, CYP21A2, TCEAL2, GPX1, TBC1D9, UPB1, TSHB, PCDH7, SNCB, ARHGEF4, BCAS4, ARHGEF1, RYBP, IL1RN, SPRR2B, KLK8, TLR6, ZSCAN9, KRT32,
TLE5, ZFP36, DDX41, DUS2, RGCC, TACR2, PEG3, ABLIM3, GABRA1, ARMC9, RAB3B, TXNL4B, GATM, PLA2G3, NOTCH1, SPARCL1, BHMT, ABCB8, ZNHIT2, EIF2B5, IL1A, CRCT1, LONP1, ADH1A, SDC1,
MRPS27, SLC2A11, PID1, FUT1, BAIAP3, SERPIND1, PTH2R, RAB3A, IGFALS, CADM3, ZNF507, C6, RASL12, BCS1L, KLK15, ATP10D, PRR15L, PPIP5K1, RAB6B, C8G, NME6, KLK13, FUT6, NVL, ATPAF2,
ATG7, PIEZO1, SFMBT1, APBB3, CCDC134, SLC6A12, TRMT1, PTPN7, SLC7A4, CASQ2, MRM3, PCSK6, UBIAD1, FAM90A1, CDC42EP1, ATRNL1, ABCC8, CSHL1, FUT3, COX10, TBR1, LGALS4, MAGEL2, CLUHP3, SLC12A5,
ABCB4, SH2D3A, RBFOX2, KCNN1, GH2, SFRP5, SNCG, DHODH, TOR4A, TRHDE, REEP1, RHOB, PWWP3A, ADRA2B, CEP70, EFNB1, ERN1, RGN, ERAL1, SLC6A3, POLD1, RBM42, YJU2, VAC14, MDFI,
TOMM40, ZNF432, STRN4, LYL1, INA, RARRES2, HRAS, PPP1R15A, NETO2, PON1, DDX49, TGM1, RNPEPL1, IFNGR2, DPYS, EFNA3, TMEM53, APCS, RPS6KA4, VTN, SLC25A10, ROGDI, RPGRIP1, ST3GAL4, CD27,
SNAP91, SPRR1B, NT5C, SMARCB1, PDPR, GOSR2, HPR, RHCG, AOX1, REX1BD, TOLLIP, MYBPH, SMARCD3, THOP1, CCDC198, ZNF804A, FBXL6, STOML1, ELMO3, CHODL, PRND, BORCS6, VARS1, NEFM, FCMR,
ABCA6, VPS8, IGF2BP2, SIRT6, RBFOX1, FSHB, FKBP4, ANGPTL8, F10, PITX1, CNTRL, PNOC, GABBR1, LY6D, TMEM161A, SNHG14, AAK1, SLC1A2, TGM4, CPN1, PGGHG, CENPBD2P, F12, CHKB, ZNF787,
BFSP2, SRSF6, CNNM1, UGT2B15, COG4

Decreased expression (225):
SMG7, TSPAN3, MBD1, AREL1, RBBP7, KIF2A, POLR2B, SNX19, MTMR1, OSBPL9, MTM1, THOC2, PIGG, TCTN3, WDR48, GRIK4, SYNCRIP, CCDC6, ASMTL-AS1, CEMIP2, TIMM17B, CYP1B1, MAP4K3, CAPN7, PAPSS1,
ST7, AIMP2, EED, TRAPPC4, PIP5K1B, BCAS3, MMP2, NKX2-1, KLF3-AS1, RPL10L, POLA1, EOLA2, NPY5R, PQBP1, PHF20L1, GAD1, RPL23AP32, EOLA1, CENPC, HNRNPDL, SLC35F5, GLRX2, AGO2, TCIM, KDELR2,
RPS14, SPTLC2, RAB9A, WAPL, METAP1, MECP2, SLC35A2, SLC30A9, DKK4, USP7, DEPDC1B, FEZ2, STEEP1, PRKX, MBIP, TPSAB1, ZCCHC24, NKTR, IFT25, FBXO22, PIAS3, PRPS2, ZNF711, ITGAV, SRPRA,
BACE1, SULT1A2, PRPF3, KYNU, PDK3, LARGE1, SLC35A3, PAQR3, XIAP, F13A1, WWC2, SLC12A1, CHML, AKAP3, STAU1, CDC50A, TFG, PSMD12, TRAK2, ACAD8, MYO5C, PDIA5, COLGALT2, LRP8, VCX2,
NAAA, TMEM164, NOTCH2NLA, CSN2, APLP2, TCFL5, SRP54, CHMP2B, MROH7, RCOR3, CTPS2, RNF4, LSM3, PIR, LIFR, IRS1, ARPC5, ATXN3, USP32, FOXJ1, UTP3, IDS, CISD1, PPM1D, TATDN2,
GARRE1, CHN1, CPSF6, AGR2, ECHDC1, KPNA5, BHLHE40, MED14, E2F5, RPS6KA3, FAM171A1, PRDX6, TPR, ZNF516, TCF4, DTX3, LY75, PSMD10, H2BC21, CLN8, LMO7, FGF20, PRKCQ, PIK3R1, MRFAP1L1,
SAP30, SMC2, LUC7L2, HGSNAT, ANP32B, GTF3C3, NOAZFP, NPAT, TRIM33, DSE, LAGE3, FBXO7, ZDHHC7, CCNJ, NCAPD3, BDH2, RPS6KA2, RHAG, PRKD3, CA8, CTNS, IQCB1, SECISBP2, ANK1, ADO,
ATG16L1, PIP4K2C, TEX261, TSKU, E2F6, AKR1C3, SMC1A, ATP7A, PSMC2, COG5, UQCRH, EPRS1, CYP24A1, NPC2, VDAC2, TAB2, LAPTM4B, TMEM243, GOLGA4, PEX11B, REPS1, IDE, SLC13A3, MRE11, VPS13A,
TMEM33, GCLM, ACSL5, PAICS, SLC19A2, RBBP6, SEC31A, GREB1, SLC37A4, SEPTIN11, SMARCA2, POU6F1, EXOC7, ATG2B, SCAMP3, PRKRA, CCDC186, LYPLA1, AKR1C1, EBLN2, SMAD9, MBNL1, SEC24B, PGR, DKK1

Set: BRD-K37592272
